# Clotrimazole_SW 1271

Organism: Homo sapiens
Source: Harmonizome dataset Tahoe Therapeutics Tahoe 100M Perturbation Atlas
Set type: drug perturbation
Association: gene-drug perturbation associations by differential expression of gene following drug perturbation
Measurement: gene expression by RNA-seq

Clotrimazole perturbation in SW 1271 cell line (Tahoe Therapeutics)

Increased expression (100):
- VIM (vimentin)
- GAPDH (glyceraldehyde-3-phosphate dehydrogenase)
- BIRC3 (baculoviral IAP repeat containing 3)
- CD44 (CD44 molecule (IN blood group))
- FMNL2 (formin like 2)
- RBM39 (RNA binding motif protein 39)
- ANKRD28 (ankyrin repeat domain 28)
- YBX3 (Y-box binding protein 3)
- WAC (WW domain containing adaptor with coiled-coil)
- ZNF292 (zinc finger protein 292)
- FNDC3B (fibronectin type III domain containing 3B)
- TXNRD1 (thioredoxin reductase 1)
- HSP90AB1 (heat shock protein 90 alpha family class B member 1)
- IMMP2L (inner mitochondrial membrane peptidase subunit 2)
- YAP1 (Yes1 associated transcriptional regulator)
- NAMPT (nicotinamide phosphoribosyltransferase)
- AKAP12 (A-kinase anchoring protein 12)
- PBX3 (PBX homeobox 3)
- RNF145 (ring finger protein 145)
- SREK1 (splicing regulatory glutamic acid and lysine rich protein 1)
- PCBP2 (poly(rC) binding protein 2)
- EFNA5 (ephrin A5)
- CUL3 (cullin 3)
- RBM25 (RNA binding motif protein 25)
- RICTOR (RPTOR independent companion of MTOR complex 2)
- TRA2A (transformer 2 alpha homolog)
- CHD1 (chromodomain helicase DNA binding protein 1)
- TRPC4AP (transient receptor potential cation channel subfamily C member 4 associated protein)
- ITGB1 (integrin subunit beta 1)
- KTN1 (kinectin 1)
- CSNK1A1 (casein kinase 1 alpha 1)
- ASAP1 (ArfGAP with SH3 domain, ankyrin repeat and PH domain 1)
- RPL37A (ribosomal protein L37a)
- RB1CC1 (RB1 inducible coiled-coil 1)
- PNISR (PNN interacting serine and arginine rich protein)
- DSCAM (DS cell adhesion molecule)
- PHF20 (PHD finger protein 20)
- B2M (beta-2-microglobulin)
- PDE4D (phosphodiesterase 4D)
- DIAPH3 (diaphanous related formin 3)
- RTN4 (reticulon 4)
- SET (SET nuclear proto-oncogene)
- PKM (pyruvate kinase M1/2)
- TOP2A (DNA topoisomerase II alpha)
- CXCL8 (C-X-C motif chemokine ligand 8)
- BAZ2B (bromodomain adjacent to zinc finger domain 2B)
- ZFAND6 (zinc finger AN1-type containing 6)
- RPS12 (ribosomal protein S12)
- PIAS1 (protein inhibitor of activated STAT 1)
- PTBP2 (polypyrimidine tract binding protein 2)
- ATP2B1 (ATPase plasma membrane Ca2+ transporting 1)
- KMT2C (lysine methyltransferase 2C)
- STK24 (serine/threonine kinase 24)
- GIGYF2 (GRB10 interacting GYF protein 2)
- PPIG (peptidylprolyl isomerase G)
- ETS1 (ETS proto-oncogene 1, transcription factor)
- CUL5 (cullin 5)
- SENP6 (SUMO specific peptidase 6)
- NCEH1 (neutral cholesterol ester hydrolase 1)
- PCM1 (pericentriolar material 1)
- TPR (translocated promoter region, nuclear basket protein)
- SMAD3 (SMAD family member 3)
- CENPF (centromere protein F)
- KIF5B (kinesin family member 5B)
- NFE2L2 (NFE2 like bZIP transcription factor 2)
- ANKIB1 (ankyrin repeat and IBR domain containing 1)
- H3-3B (H3.3 histone B)
- TMTC2 (transmembrane O-mannosyltransferase targeting cadherins 2)
- BRAF (B-Raf proto-oncogene, serine/threonine kinase)
- SLMAP (sarcolemma associated protein)
- BDP1 (BDP1 general transcription factor IIIB subunit)
- CALM2 (calmodulin 2)
- RSRC2 (arginine and serine rich coiled-coil 2)
- PCCA (propionyl-CoA carboxylase subunit alpha)
- DHX15 (DEAH-box helicase 15)
- PHIP (PHIP subunit of CUL4-Ring ligase complex)
- KDM2A (lysine demethylase 2A)
- UBE2E1 (ubiquitin conjugating enzyme E2 E1)
- ARIH1 (ariadne RBR E3 ubiquitin protein ligase 1)
- TAX1BP1 (Tax1 binding protein 1)
- MBD5 (methyl-CpG binding domain protein 5)
- GGNBP2 (gametogenetin binding protein 2)
- RPS3 (ribosomal protein S3)
- AKAP9 (A-kinase anchoring protein 9)
- NPTN (neuroplastin)
- TENT2 (terminal nucleotidyltransferase 2)
- MTREX (Mtr4 exosome RNA helicase)
- SLC2A3 (solute carrier family 2 member 3)
- NAA35 (N-alpha-acetyltransferase 35, NatC auxiliary subunit)
- FNBP4 (formin binding protein 4)
- ADAM10 (ADAM metallopeptidase domain 10)
- CALM1 (calmodulin 1)
- CEP57 (centrosomal protein 57)
- ASH1L (ASH1 like histone lysine methyltransferase)
- CEP295 (centrosomal protein 295)
- FAM3C (FAM3 metabolism regulating signaling molecule C)
- XPO1 (exportin 1)
- YTHDF3 (YTH N6-methyladenosine RNA binding protein F3)
- PFN1 (profilin 1)
- UBP1 (upstream binding protein 1)

Decreased expression (100):
PLOD2, AHNAK, LDHA, INTS6, IGFBP3, LOC112694756, HSPA5, TPT1, MTHFD1L, ZC3HAV1, PHLDB2, ATG7, CANX, APBB2, ZBTB20, MYOF, DENND1A, KCNMA1, SERPINE2, AEBP2, FMN1, NUFIP2, SH3KBP1, IGF2, PCED1B,
ANKRD11, THSD4, RALY, CAVIN1, COL5A1, N4BP2L2, IARS1, DLGAP4, NCOR1, SOD2, CD55, CCND1, ATM, IGF2BP2, GPC5, PODXL, DNAAF9, AHNAK2, PALM2AKAP2, MBNL2, HSP90B1, PMEPA1, RAI14, AGAP1, NDRG1,
SEMA3C, RAD51B, RABGEF1, APOLD1, PLEK2, ARF1, PCNX4, TPM4, DPYD, RNF213, PRR16, STARD4, AFDN, SLC35F3, GNA12, BTG1, ERCC6L2, NT5E, EGR1, TMEM14B, STXBP5, TVP23C-CDRT4, ERC1, DST, THBS1,
PURA, RIGI, ERRFI1, RDX, SPDYA, P4HA1, PPP1R10, SKI, MPRIP, RPS6KA2, TRAM2, KLF3, MON2, GNPDA1, ZBTB38, IL1RAP, FAM114A1, HOOK2, GPC6, HSPH1, PDIA3, SERPINB6, SLC25A37, POTEF, ZNF12
